Organism: Homo sapiens
Source: Harmonizome dataset LINCS L1000 CMAP CRISPR Knockout Consensus Signatures
Set type: gene perturbation
Association: gene-gene associations by differential expression of gene A following perturbation of gene B
Measurement: gene expression by L1000 assay

Increased expression (250):
S100P STC2 KRT14 HMGCS2 CXCL8 TRIM29 HSPA1A RBM34 LTF DDX21 TCN1 ATF3 MAP1LC3B ZFP36L2 LCN2 CA2 MT1X ANXA1 CDKN1A BHLHE41 RND3 DDIT3 TM9SF3 SPRR3 ANO10
MAMLD1 CRYAB KRT7 BASP1 BAMBI RELB NTRK2 JAG1 SLC38A1 PI3 AKR1B10 PPARG IKBKE KCNJ16 SOX9 SERPINB5 SERPINB2 H2AC6 SAT1 SLC2A1 MT1F WIPI1 ADAMTS5 CA12 LGALS3
SLC18A1 PPIF CRISP3 MS4A3 S100A11 CEMIP H1-0 DEPTOR DUSP5 TSPO BTF3P11 SLPI IRS2 KRT17 GALNT3 MYOF AREG SLC7A5 OGA ASS1 ZC3H12A KRT6B KLK10 SGK1 PCDH9
CHAC1 MIR22HG PDZK1IP1 IER5 KLF6 IGFBP5 TNFRSF10B G0S2 BMP2 GRN WAC BAG3 SPRR2B ADM DNAJC6 SH3YL1 KRT5 TPD52L1 ABLIM1 JMJD6 PFKFB3 CXCL5 PADI2 TIMM22 TACSTD2
OMG VNN1 GRAMD2B SLC1A1 RALB CXCL12 S100A10 MAFF PDE4DIP AVPI1 CYP1B1 OPTN FOSL2 RRAGC GOLGA8A IFRD1 PPP1R15A ATF4 HMOX1 GHITM GBP2 BCAS1 TRIB3 PLAUR PITX3
DNAJB9 KLF4 SIRT3 RAB13 NCAN HECA GJA1 XIC BBOX1 ITGAV PRRG1 SLC2A3 DNAJB1 KRT15 EIF5B LAMC2 NAMPT IRF1 ABCG2 ADAM12 CHST15 MRPS16 SEMA5A EIF6 ARMCX3
PLAAT3 ZMAT3 VDAC2 HSPA6 JOSD1 PDE8B OLIG2 BPGM ELANE DNAJB2 PIP4K2C CORO1C HBD TNIP1 CMPK1 XBP1 HSPA5 ASNS PPP1R16B GABRP ZBED2 KRT16 MT1H ZNF395 RCAN1
PERP MAP4K4 TG DTX4 SERPINB1 CEACAM8 CD9 SIK1 MT1HL1 GPRC5A DHRS2 GDF15 BICC1 KRT6A NRCAM SLC30A1 XYLT1 RIPK2 CYP27B1 GADD45A HSPA9 ATP6V1C1 BLNK ABHD4 SLC4A1
MARCHF8 P4HA2 DEFA4 EIF5 TNFRSF21 NOTCH2NLA CHI3L1 CLDN10 ZDHHC6 HBEGF KLK6 TAF1D IPO13 GPRC5B ADD3 PDZD8 TFRC IL32 SPRR1B SLC12A2 MGAM GAREM1 MAP7 NOLC1 CAPG
S100A12 ITGB4 H2BC5 HSPH1 GOLGB1 TOMM20 ATG3 PLIN2 CHI3L2 SPRR1A HK2 NT5C2 S100A9 FOXJ3 MET TIPARP GFAP OFD1 WBP1L DSG3 MAL LGALS4 PGBD5 MMP8 MXI1

Decreased expression (250):
SERPINF1, BCHE, RNASE1, USP7, PLN, MGP, ASPN, ADH1B, NVL, IFITM1, ARID4A, DEGS1, RPS4Y1, FASN, DPYD, CD93, KLHL23, CALD1, MECOM, ALDH1A2, LAMA4, KDM5D, COL4A5, GAPDH, CFI,
PDGFRL, SLIT2, SPARCL1, IFI6, CLEC2B, SDC2, MYH11, RARRES2, FGL2, DNMT3A, CASP2, PDLIM3, ITGA4, TMSB15A, PRKAR2B, COL18A1, CFH, DLGAP5, IL13RA2, MS4A4A, CXCL14, CASP10, IFITM3, ADGRF5, KIF20A,
ISG15, SERPIND1, SFTPD, SLC39A8, PCP4, RAPSN, CCNA2, F2R, IFI44L, ELK3, TFPI, LMNB1, TUBA1A, WFDC2, RGS5, LAPTM4B, POLE2, TIMP3, PTGIS, MS4A6A, CHRDL1, MEIS2, SLC2A4RG, HERC5, SPARC,
HMGB3, MX2, LAMP3, ENO2, PMP22, EIF1AY, BST2, KANK2, DDHD2, CACNA2D2, A2M, GIMAP6, BAD, IFI44, GCHFR, LGALS13, MYO5C, RAMP1, CD99, NREP, ACOX2, AOC3, TMEM204, TRIM14, SELENOP,
CPB2, FERMT2, FRZB, NID1, COLEC12, TMEM14B, MFAP2, RSAD2, DCXR, BPHL, MTUS1, ALDH3A2, PTP4A3, BIRC5, NELL2, DAPK1, BARD1, IPO9, IFITM2, IGF2BP3, FCGR2A, SAMSN1, NUSAP1, DCN, DACH1,
SPC25, C1QA, IGFBP1, PSRC1, NR2F1, XAF1, SFTPC, SFTPA2, MOXD1, OAS3, TOX3, RAD51AP1, ZSCAN31, AXL, PRKACB, NETO2, SFTPB, LIMCH1, CD302, GINS1, PGC, OLFM1, LSM5, KIF14, SKP2,
TPPP3, CAPZB, ENPP2, RNASE6, REEP1, AURKB, RPA3, ANXA6, ATP1A1, SIVA1, DMBT1, SRSF1, NMU, PLA2G2A, SLC43A3, FOXM1, GAS2, PRC1, CYB5A, GCH1, VKORC1, LAMP5, TYROBP, CDKN2C, CRIP2,
OIP5, CCR2, MCM2, NUP205, ESR1, FBLN1, SPAG16, MDK, ACTG2, MDFIC, EPHB2, GSTT1, CYP2B6, FKBP1B, ECI2, GNG10, CILP, ALDH1A3, PBK, GALNT6, EDNRA, PON3, LPAR6, DHFR, PLTP,
C4BPA, DTYMK, RCAN2, PBX3, HOXB6, MLF1, AEBP1, HMMR, ASPM, PRMT1, CD300A, PPA2, IGF1, TIA1, DEPDC1, THBS1, MMP11, SNRPB, PCLAF, EXPH5, RACGAP1, JCHAIN, COL10A1, IFIT1, USP18,
DPT, LY6E, CCNB2, SAMHD1, CYP4B1, LGR5, INSM1, SDHAF3, SORBS1, SCGB1A1, ANP32A, TMT1A, USP9Y, SYBU, SUV39H1, TCIM, WWTR1, GNA11, FOXA2, CNN3, TACC3, SLC29A1, RMI1, ST6GAL1, DDX3Y

Gene list: RNASEH2A
ribonuclease H2, subunit A. The protein encoded by this gene is a component of the heterotrimeric type II ribonuclease H enzyme (RNAseH2). RNAseH2 is the major source of ribonuclease H activity in mammalian cells and endonucleolytically cleaves ribonucleotides. It is predicted to remove Okazaki fragment RNA primers during lagging strand DNA synthesis and to excise single ribonucleotides from DNA-DNA duplexes. Mutations in this gene cause Aicardi-Goutieres Syndrome (AGS), a an autosomal recessive neurological disorder characterized by progressive microcephaly and psychomotor retardation, intracranial calcifications, elevated levels of interferon-alpha and white blood cells in the cerebrospinal fluid.[provided by RefSeq, Aug 2009] (NCBI Entrez Gene Database, 10535)
Link: https://ncbi.nlm.nih.gov/gene/10535
